Gene list: CRCGN015_MCF10A.TP53.M_24H:H17
Species: Homo sapiens
Database: Harmonizome dataset Carcinogenome Chemical Perturbation Carcinogenicity Signatures
Description: 2-(chloromethyl)pyridine.hcl 33.15 um perturbation at 24 h in MCF10A.TP53.M (Carcinogenome)
Set type: small molecule perturbation
Association: gene-small molecule perturbation associations by differential expression of gene following small molecule perturbation
Measurement: gene expression by L1000 assay

Increased expression (13):
ST3GAL5 SSBP2 RAP1GAP ADGRE5 POLD4 CNRIP1 SLC25A13 ACAA1 BACE2 TLCD3A NFATC3 IARS2 ADRB2

Decreased expression (15):
- RNF167 (ring finger protein 167)
- CCNB1 (cyclin B1)
- SLC25A46 (solute carrier family 25 member 46)
- CDKN1B (cyclin dependent kinase inhibitor 1B)
- BASP1 (brain abundant membrane attached signal protein 1)
- CANT1 (calcium activated nucleotidase 1)
- KCNK1 (potassium two pore domain channel subfamily K member 1)
- KRT14 (keratin 14)
- ZMYM2 (zinc finger MYM-type containing 2)
- ATP11B (ATPase phospholipid transporting 11B (putative))
- BEST1 (bestrophin 1)
- GRN (granulin precursor)
- CDH15 (cadherin 15)
- TNPO1 (transportin 1)
- ZBTB22 (zinc finger and BTB domain containing 22)
